Set: CRCGN012_HEPG2_24H:P09
Species: Homo sapiens
Database: Harmonizome dataset Carcinogenome Chemical Perturbation Carcinogenicity Signatures
Description: n-(1-naphthyl)ethylenediamine.2hcl 10.0 um perturbation at 24 h in HEPG2 (Carcinogenome)
Set type: small molecule perturbation
Association: gene-small molecule perturbation associations by differential expression of gene following small molecule perturbation
Measurement: gene expression by L1000 assay

Increased expression (31):
- ABCC5 (ATP binding cassette subfamily C member 5)
- UBQLN2 (ubiquilin 2)
- NUDT9 (nudix hydrolase 9)
- PRR15L (proline rich 15 like)
- VPS28 (VPS28 subunit of ESCRT-I)
- CARMIL1 (capping protein regulator and myosin 1 linker 1)
- SMARCD2 (SWI/SNF related BAF chromatin remodeling complex subunit D2)
- CHMP6 (charged multivesicular body protein 6)
- ATP11B (ATPase phospholipid transporting 11B (putative))
- NOTCH1 (notch receptor 1)
- MAP3K4 (mitogen-activated protein kinase kinase kinase 4)
- CASP2 (caspase 2)
- MSRA (methionine sulfoxide reductase A)
- STIMATE (STIM activating enhancer)
- GSTZ1 (glutathione S-transferase zeta 1)
- GNAI1 (G protein subunit alpha i1)
- DIPK1A (divergent protein kinase domain 1A)
- FZD7 (frizzled class receptor 7)
- MLLT11 (MLLT11 transcription factor 7 cofactor)
- CCL2 (C-C motif chemokine ligand 2)
- EPHA3 (EPH receptor A3)
- RFNG (RFNG O-fucosylpeptide 3-beta-N-acetylglucosaminyltransferase)
- DDX42 (DEAD-box helicase 42)
- ALDOC (aldolase, fructose-bisphosphate C)
- GPER1 (G protein-coupled estrogen receptor 1)
- SCYL3 (SCY1 like pseudokinase 3)
- PLK2 (polo like kinase 2)
- RXYLT1 (ribitol xylosyltransferase 1)
- CREG1 (cellular repressor of E1A stimulated genes 1)
- EIF4EBP3 (eukaryotic translation initiation factor 4E binding protein 3)
- P4HTM (prolyl 4-hydroxylase, transmembrane)

Decreased expression (27):
ZNF586, ST6GALNAC2, CCNB2, GTPBP8, DUSP6, YME1L1, MAP7, IER3, PLK1, MAPK13, HSD17B11, VAT1, SLC7A5, NGRN, STAT1, ZNF134, TLCD3A, UGDH, RBM15B, USP6NL, GNAS, ZNF551, SIRPG, ZNF304, ZNF587B,
ZW10, IARS2
